Organism: Homo sapiens
Source: Enrichr library HDSigDB Human 2021
Set type: gene signatures collected for Huntington's disease research
Resource: https://www.hdinhd.org/

Genes (132):
- SRPRB (SRP receptor subunit beta)
- KRTAP10-11 (keratin associated protein 10-11)
- PRIMA1 (proline rich membrane anchor 1)
- GLTP (glycolipid transfer protein)
- TSPAN2 (tetraspanin 2)
- SLC44A1 (solute carrier family 44 member 1)
- KNDC1 (kinase non-catalytic C-lobe domain containing 1)
- MBP (myelin basic protein)
- PRR18 (proline rich 18)
- IL23A (interleukin 23 subunit alpha)
- PLA2G4A (phospholipase A2 group IVA)
- IL1RAP (interleukin 1 receptor accessory protein)
- NFASC (neurofascin)
- KRTAP10-1 (keratin associated protein 10-1)
- OTUD7B (OTU deubiquitinase 7B)
- CILK1 (ciliogenesis associated kinase 1)
- CNP (2',3'-cyclic nucleotide 3' phosphodiesterase)
- KRTAP10-10 (keratin associated protein 10-10)
- GPR37 (G protein-coupled receptor 37)
- DCT (dopachrome tautomerase)
- CLDN11 (claudin 11)
- TMEFF2 (transmembrane protein with EGF like and two follistatin like domains 2)
- ADAMTS4 (ADAM metallopeptidase with thrombospondin type 1 motif 4)
- PRKCQ (protein kinase C theta)
- SECISBP2L (SECIS binding protein 2 like)
- GAL3ST1 (galactose-3-O-sulfotransferase 1)
- ELOVL1 (ELOVL fatty acid elongase 1)
- RFFL (ring finger and FYVE like domain containing E3 ubiquitin protein ligase)
- SLC45A3 (solute carrier family 45 member 3)
- MOBP (myelin associated oligodendrocyte basic protein)
- TMEM163 (transmembrane protein 163)
- MAP6D1 (MAP6 domain containing 1)
- ENPP6 (ectonucleotide pyrophosphatase/phosphodiesterase 6)
- TMEM267 (transmembrane protein 267)
- SMCO3 (single-pass membrane protein with coiled-coil domains 3)
- BMF (Bcl2 modifying factor)
- CNTN1 (contactin 1)
- B3GNT9 (UDP-GlcNAc:betaGal beta-1,3-N-acetylglucosaminyltransferase 9)
- SEMA3D (semaphorin 3D)
- ERMN (ermin)
- GALNT6 (polypeptide N-acetylgalactosaminyltransferase 6)
- RAP1A (RAP1A, member of RAS oncogene family)
- LIMS2 (LIM zinc finger domain containing 2)
- CEROX1 (cytoplasmic endogenous regulator of oxidative phosphorylation 1)
- LPAR1 (lysophosphatidic acid receptor 1)
- ARSG (arylsulfatase G)
- BFSP2 (beaded filament structural protein 2)
- GJB1 (gap junction protein beta 1)
- ASPA (aspartoacylase)
- CPM (carboxypeptidase M)
- PLLP (plasmolipin)
- LGI3 (leucine rich repeat LGI family member 3)
- PHLDB1 (pleckstrin homology like domain family B member 1)
- BMP4 (bone morphogenetic protein 4)
- DDC (dopa decarboxylase)
- HAPLN2 (hyaluronan and proteoglycan link protein 2)
- GSN (gelsolin)
- KAZN (kazrin, periplakin interacting protein)
- OPALIN (oligodendrocytic myelin paranodal and inner loop protein)
- DOCK10 (dedicator of cytokinesis 10)
- KRTAP10-5 (keratin associated protein 10-5)
- TMEM182 (transmembrane protein 182)
- MOG (myelin oligodendrocyte glycoprotein)
- RAB7B (RAB7B, member RAS oncogene family)
- MAL (mal, T cell differentiation protein (MAL blood group))
- RHOG (ras homolog family member G)
- ELOVL7 (ELOVL fatty acid elongase 7)
- KCNA1 (potassium voltage-gated channel subfamily A member 1)
- MATN1 (matrilin 1)
- KRTAP10-6 (keratin associated protein 10-6)
- GJC2 (gap junction protein gamma 2)
- UNC5B (unc-5 netrin receptor B)
- CPOX (coproporphyrinogen oxidase)
- KRTAP10-2 (keratin associated protein 10-2)
- KRTAP10-9 (keratin associated protein 10-9)
- SOX10 (SRY-box transcription factor 10)
- EML1 (EMAP like 1)
- NIPAL4 (NIPA like domain containing 4)
- ANLN (anillin, actin binding protein)
- ST18 (ST18 C2H2C-type zinc finger transcription factor)
- CHN2 (chimerin 2)
- ELL2 (elongation factor for RNA polymerase II 2)
- ADSS1 (adenylosuccinate synthase 1)
- PLXNB3 (plexin B3)
- INAVA (innate immunity activator)
- TNNI1 (troponin I1, slow skeletal type)
- SRPK3 (SRSF protein kinase 3)
- TMEM63A (transmembrane protein 63A)
- TF (transferrin)
- CEMIP2 (cell migration inducing hyaluronidase 2)
- PDLIM2 (PDZ and LIM domain 2)
- UGT8 (UDP glycosyltransferase 8)
- RNF122 (ring finger protein 122)
- ERBB3 (erb-b2 receptor tyrosine kinase 3)
- SGK2 (serum/glucocorticoid regulated kinase 2)
- MISP3 (MISP family member 3)
- SLC12A2 (solute carrier family 12 member 2)
- MOB3B (MOB kinase activator 3B)
- KRTAP10-8 (keratin associated protein 10-8)
- PRR5L (proline rich 5 like)
- PLP1 (proteolipid protein 1)
- GJC3 (gap junction protein gamma 3)
- CYP27A1 (cytochrome P450 family 27 subfamily A member 1)
- EVI2A (ecotropic viral integration site 2A)
- TRIM59 (tripartite motif containing 59)
- JOSD2 (Josephin domain containing 2)
- NKX6-2 (NK6 homeobox 2)
- HHIP (hedgehog interacting protein)
- CCP110 (centriolar coiled-coil protein 110)
- TMEM278 (transmembrane protein 278)
- GPR62 (G protein-coupled receptor 62)
- GPR17 (G protein-coupled receptor 17)
- MAG (myelin associated glycoprotein)
- CDK18 (cyclin dependent kinase 18)
- S1PR5 (sphingosine-1-phosphate receptor 5)
- TMEM141 (transmembrane protein 141)
- MYO1D (myosin ID)
- PPP1R16B (protein phosphatase 1 regulatory subunit 16B)
- KRTAP10-4 (keratin associated protein 10-4)
- BCAS1 (brain enriched myelin associated protein 1)
- BACE2 (beta-secretase 2)
- PPP1R14A (protein phosphatase 1 regulatory inhibitor subunit 14A)
- KRTAP10-12 (keratin associated protein 10-12)
- CLDN14 (claudin 14)
- PLPP2 (phospholipid phosphatase 2)
- PLEKHH1 (pleckstrin homology, MyTH4 and FERM domain containing H1)
- ARPC1B (actin related protein 2/3 complex subunit 1B)
- MYRF (myelin regulatory factor)
- KRTAP10-3 (keratin associated protein 10-3)
- FA2H (fatty acid 2-hydroxylase)
- TMEM125 (transmembrane protein 125)
- CA14 (carbonic anhydrase 14)

Gene set: Definite Oligodendrocyte-Enriched Genes PMID18171944
Study: PMID:18171944
